Organism: Homo sapiens
Source: Enrichr library LINCS L1000 Chem Pert
Set type: genes differentially expressed after treatment with a drug or compound
Resource: https://clue.io/

Up-regulated or higher (248):
RGS5, SPN, HLA-C, CALM3, SLC38A7, ADH5, IGFBP1, KIF17, PPP1R14B, PLXDC1, CRCP, C2CD5, IRS4, ADCY2, INVS, ABI2, GRID2, VEGFA, APOE, XRCC4, ZNF586, RFC2, NR2F6, HSPH1, FAM168B,
SOX11, ARHGAP35, NPEPL1, COL11A2, RPL18, BNC2, OR10H2, SLC19A4P, ZNF10, RNF34, EPOR, PTK2B, CLN3, GHR, RNASEH2A, CYP2J2, APEH, WASHC4, PRX, CCL18, MLNR, POP5, CRKL, ENSA, NOP16,
ANKRD36BP2, BICD2, SLC22A5, CAPN10, NR0B1, REG1CP, CLU, DICER1, RREB1, AKAP9, PLP1, USP1, C3AR1, NUDT21, MNAT1, SQLE, PKP3, SSTR3, CAPRIN1, BTN3A3, APPBP2, ALDH18A1, CTC1, DAP, RFPL2,
SERPINB13, CLEC4A, MTHFD2, AURKA, BAG4, KLHL21, AASS, DERA, DPT, RBM15B, CRY2, CENPC, SLC25A13, COX16, SLC22A1, PRC1, DDX18, EML3, GDI2, SLC30A10, PLXNB1, ASRGL1, CENPI, PNP, DCLK1,
PHGDH, RAD50, PMPCA, PLTP, BPESC1, P4HTM, SRGN, KAT7, TAF1A, KXD1, CEP170, DTL, CDHR1, DKFZP434A062, DCAF10, SLC27A3, PKLR, AGGF1, NQO2, EPS8, TBC1D9B, PNLIPRP2, POLR3F, RFX1, POLD4,
ALDOB, SYNGR3, EP300, BMP15, LAP3, CEP104, AKAP8L, MPIG6B, VWA7, MAIP1, NPBWR2, SPPL2B, CDH3, PRY, SPINK2, NR0B2, SRC, PLXNA1, ST3GAL6, WASHC3, CCHCR1, MIA2, AKR1C2, CEP68, RPA2,
CACNA1D, DBH, SLC35A1, PLS3, ERLIN1, TLCD3A, MELK, EDA, COL2A1, ICAM3, SLC35E2A, CNTN1, TAF4, PLSCR2, RIMS2, FOXC2, OGFOD2, PODXL, CCL25, ERC2, DOCK6, XK, SLC35F6, JMJD7, CD40,
NREP, MBNL1, EDA2R, IGHM, RITA1, C11orf71, ALDH3A2, AMDHD2, ADAM10, ELAC2, MAGEB2, FRMPD1, SPACA9, PCDH7, C3, SNAPC3, DAPK1, SRPK3, EN1, PTPRC, CTBP1, FBL, SMC1A, TRIM13, PRDM1,
POLR2J, CACNA1B, REEP4, RPA1, EDEM3, SOD2, ATP5MJ, AKR7A2, C5, ANKRA2, RARB, HSP90B1, CCR3, PLSCR4, CD81, TADA3, AMT, UBE2C, HNF4G, CASKIN2, PRCP, NPRL2, TMEM97, COPS8, DNMT3L,
COL4A3, CHMP1B, SLC29A1, ABRAXAS2, BSPRY, CRTC3, CXCL11, PLOD2, RPL31, CYP2U1, IGFBP2, CLEC16A, SLC38A6, CTF1, ITGB3, CEP97, ANKRD12, HEMK1, SIKE1, AMZ2, CCNA2, ANK1, ETV2

Down-regulated or lower (129):
ABCE1 ACBD3 ACHE ACOX1 ACSBG1 AFM AGK AGPAT1 AKAP13 AKT1 ALG6 ALG8 ALMS1 ANKHD1 ANO10 AP2S1 APOBEC1 APRT ARHGAP25 ARHGEF17 ARHGEF7 ARL1 ARL4A ATP2A3 ATP2C1
AUH AURKA BAHD1 BAZ2A BCAT1 BCS1L BICD2 BIN1 BLNK BLOC1S1 CA5B CAD CAPN6 CAPRIN2 CBX8 CCDC30 CCDC33 CCDC40 CCNC CD80 CDKN2D CLIC3 CLINT1 CNDP2 COPB2
CYP1A1 DCP1A DDX43 DLGAP1 DUSP3 DYRK2 EHBP1 EIF3G EPO FBXO11 GABRE GABRQ GAL GALR3 GARRE1 GATA2 GCAT GINS3 GOLPH3 GPR135 GPR161 GRIK3 GUF1 GYS1 HAND2
HCN2 HESX1 HPN HRK HS3ST1 HSPA13 INF2 ING1 INTS3 IRF5 ITGA7 JADE2 KARS1 KCNJ12 KCNJ13 KCNJ14 KCNK5 KCNK7 KIF14 LDB3 LPGAT1 LRPAP1 MACF1 MOG MRPL19
MTERF3 NPR1 NPRL3 NPY4R NRAS NUP210 PAFAH1B1 PDE4DIP POU4F2 PPFIBP2 PPIA PROS1 RBPMS REEP5 SESN1 SMNDC1 SPAG7 STC1 STXBP1 TASP1 THNSL1 TIMM9 TRAPPC6A TSPAN4 TXNL4B
YRDC ZMYM2 ZNF821 ZNF83

Gene list: CPC006 VCAP 6H-piplartine-10.0
